Organism: Mus musculus
Source: Enrichr library TF Perturbations Followed by Expression
Set type: genes differentially expressed after knockdown, knockout, mutation or overexpression of the named gene
Resource: http://www.ncbi.nlm.nih.gov/geo/

Up-regulated or higher (209):
Anapc15, Sardh, Krt23, Naa60, Pmp2, Krt13, Rab27b, Klf10, Rassf8, Ido1, Krtap4-1, Jak2, Gusb, Mir505, Nebl, Flnb, Stat1, Fmnl3, Itih2, Ptgs2, Mir15b, Krt19, Ly96, Snord37, Rny1,
Havcr2, Kalrn, Tnfaip3, Snora33, Slc15a3, Krt6a, Aldh1a3, Adam8, Loxl3, Nudt10, Snora44, Mir182, Sting1, Bcat1, Msmo1, Tom1, Capg, Npnt, Lrrc8d, Polq, Snord61, Bscl2, Timp1, Tmem40, Snord35b,
Il33, Slc35e1, Sbsn, Map2k3, Nrg3, Asb17, Asap2, Adgra1, Arap2, Ccdc32, Adgrf4, Tfpi, Pfkfb2, Hoxc5, Rab15, Cftr, Rgs20, Nudt11, Phlda1, Sell, Smad7, Rhno1, S100a7a, Krt15, Tmem38b,
Ifna13, H2ac4, Dpep1, Megf10, Rangrf, Chic1, Pls3, Gml, Hip1, Cxcl2, Dock8, Nfkbiz, Hoxc9, Snord118, Foxred1, Hmox1, Mustn1, Cck, Snx7, Fxyd5, Coq3, Dthd1, Mlf1, Sdc3, Gja1,
Ecm1, Irf1, Tnnt2, Zfp69, Angptl2, Scgb1a1, Endod1, Cd14, Gpr21, Myocd, Steap4, Elmod1, Ets2, Myoc, Fbxo45, Lgr6, Sh2b2, H1f1, P4ha3, Ccdc124, Poc1b, Abca1, Rufy4, Mgp, Cyp1b1,
Cxcl5, S100a16, Bcl6, Sulf2, Nsun3, Itga5, Ppbp, Mageb4, Krt17, Padi1, Rtkn2, Poglut1, Mnd1, Mir100, Prkg2, Pim1, Inhba, Usp12, Elmod2, Vdr, Mcur1, Cldn1, Clcf1, Vill, Nfkbia,
Srl, Igsf11, Fez2, Otud4, Emc8, Dhcr7, Fnta, Arhgef10, Col12a1, Krt78, Mir27a, Lce3a, Usp16, Dok1, Tmem100, Anxa8, Mrtfa, Gprasp2, Cxcl10, Snora75, Gnb4, Hoxc8, Fbln2, Lhpp, Crtap,
Adam22, Steap3, Ighg3, Snord73b, Spp1, Cttn, Cpn1, Zdhhc23, Ube3d, Rtn4ip1, Gpx1, Phldb2, Snora73b, Snora16a, Gpd1, Chst11, Npy, Snora31, Cd24a, Smarcd3, Scamp5, Ggct, Gnpda2, Cps1, Bcl3,
Elfn1, Dennd1a, Dnm3os, Cxcl1, Slc7a11, Ranbp17, Anpep, Camk2n2, Krt14

Down-regulated or lower (282):
Angptl7, Nedd9, Cripto, Gsta4, Aldh3a2, H1f0, Rnd3, Itm2c, Cdc42ep5, Ptgs1, Kif5c, Capn5, Arhgef12, Sorbs3, Ogn, Bnip3, Gramd1b, Cldn10, Nmb, Zbtb26, Ypel3, Spon1, Cpm, Fgfrl1, Selenbp1,
Slc6a9, Pdgfra, Gbp2, Stard5, Hamp, Btbd2, Myo5c, Atf3, Ovgp1, Dgka, Ifit2, Ankrd1, KIAA1217, Dhtkd1, S1pr2, Bbs4, Prss8, Xbp1, Ypel2, Ceacam1, Ifit1, Slc7a7, Tnxb, Ctso, Oas2,
Tapbp, Rnf24, Gsap, Otud1, Ccnb3, Gpnmb, Smpd1, Kcnip3, Sesn1, Ptges, Erbb3, Txndc16, Rras, Hsd17b10, Idua, Cx3cl1, Gbp3, Lbp, Map2, Asl, Fah, Ndrg2, Mapk12, Orai3, Nnmt,
Tcn2, Lix1l, Adra1b, Galm, Ifi27, Scnn1a, Tagln, Egr1, Adh7, Tprn, Reep6, Tpm2, F2rl1, Ciart, Ero1a, Tmem176b, Tmem176a, Mr1, Tubb2b, Tlr3, Il1rl1, Mcee, Zfp36l1, Gata6, Hexim1,
Eda2r, Lgi3, Porcn, Scarna17, Fmo3, Cdkn1a, Egr2, Atp6ap2, Sfxn3, Sgtb, Prkar2b, Serinc5, Rbm43, Zcchc24, Lgals3bp, Rbp2, Magi2, Tmx4, Arhgdig, Mmp19, Pkp2, Rbm38, Calcoco1, Abca2, Rab6b,
Gchfr, Ifitm3, Zfyve21, Mga, Rapgefl1, Abhd4, Man2a2, Zfyve1, Dusp1, Tle4, Cox20, Gpt2, Tcta, Dennd5a, Pdk1, Gpr75, Ugcg, Rgs11, Pwwp3b, Gdpd1, Dusp6, Trim14, Upk3bl, Pgpep1, Pgm2,
Cth, Bnip3l, Usp11, Lbh, Dyrk1b, Apobec1, Kdm7a, Map3k14, Usp18, Sqor, Krt7, Helz2, Ifit3, Rtp4, Serpinf1, Cldn9, Stra6, Insr, Pdk2, Adamts9, Dusp10, Hif3a, Clybl, Cavin2, Nr4a1,
Cdhr2, Tspan1, Nqo2, Pfkfb3, Fgb, Gdpd3, Ifngr2, Ccpg1, Rnf5, Fmo1, Pfkp, Selenon, Nck2, Plod2, P4ha2, Creg1, Vwa5a, Fbxo21, Antxr1, Ccn1, Bex2, Mme, Pcolce, Chrdl2, Gbp7,
Aldh2, Pdcd4, Gstm1, Ctsl, Pjvk, Casp12, Nectin2, Lgr4, Jup, Sgcb, Cmbl, Prxl2c, Rhob, Catsperd, Rora, Tex36, Btg2, Large2, Ffar4, Cyp39a1, Abcd1, Prokr1, Il6st, Rassf4, Dmpk,
Retsat, Mcam, Prrg4, Slc2a5, Gaa, Tspan15, Maff, Spty2d1, Rigi, Usp2, Fkbp14, Parp14, Igfbp5, Arhgef25, Rasd1, Lcn2, Rnf213, Fads3, Mblac2, Akap7, Khk, Ddit4, Tcp11l2, Tmem132c, Gch1,
Rab3il1, Fbxl20, Gpa33, Gadd45a, Crebrf, H2ac6, Arhgap29, Tmem170b, Sft2d2, Itm2b, Slc17a5, Tnfsf10, Vat1, Rab17, Adhfe1, Jmy, Lpin1, Gstm2, Ddr2, St18, Castor2, Lgmn, Fgfr2, Jun, Apof,
Psmb8, Slc8b1, Loxl2, Fam117b, Rorc, Klf15, Sult1e1

Gene set: TWIST1 OE MOUSE GSE50002 CREEDSID GENE 3025
Study: GSE50002
